Organism: Homo sapiens
Source: Enrichr library LINCS L1000 Chem Pert
Set type: genes differentially expressed after treatment with a drug or compound
Resource: https://clue.io/

Up-regulated or higher (16):
- ABHD2 (abhydrolase domain containing 2, acylglycerol lipase)
- ADH5 (alcohol dehydrogenase 5 (class III), chi polypeptide)
- AP3S2 (adaptor related protein complex 3 subunit sigma 2)
- ARHGAP25 (Rho GTPase activating protein 25)
- BLNK (B cell linker)
- BLOC1S1 (biogenesis of lysosomal organelles complex 1 subunit 1)
- BMP7 (bone morphogenetic protein 7)
- BSPRY (B-box and SPRY domain containing)
- BTBD7 (BTB domain containing 7)
- C6orf62 (chromosome 6 open reading frame 62)
- COL7A1 (collagen type VII alpha 1 chain)
- NREP (neuronal regeneration related protein)
- OGFOD1 (2-oxoglutarate and iron dependent oxygenase domain containing 1)
- PNLIPRP2 (pancreatic lipase related protein 2 (gene/pseudogene))
- RARB (retinoic acid receptor beta)
- ZNF586 (zinc finger protein 586)

Down-regulated or lower (24):
- ADARB1 (adenosine deaminase RNA specific B1)
- ASAP2 (ArfGAP with SH3 domain, ankyrin repeat and PH domain 2)
- ATF1 (activating transcription factor 1)
- ATP6V1D (ATPase H+ transporting V1 subunit D)
- AXIN1 (axin 1)
- CARMIL1 (capping protein regulator and myosin 1 linker 1)
- CCND1 (cyclin D1)
- CLOCK (clock circadian regulator)
- CXCR5 (C-X-C motif chemokine receptor 5)
- DNAI2 (dynein axonemal intermediate chain 2)
- DNAJC4 (DnaJ heat shock protein family (Hsp40) member C4)
- ECEL1 (endothelin converting enzyme like 1)
- FOLH1 (folate hydrolase 1)
- GALE (UDP-galactose-4-epimerase)
- GINS3 (GINS complex subunit 3)
- HTR5A (5-hydroxytryptamine receptor 5A)
- IER3IP1 (immediate early response 3 interacting protein 1)
- MTMR7 (myotubularin related protein 7)
- NCR3 (natural cytotoxicity triggering receptor 3)
- NPHP4 (nephrocystin 4)
- NUBP2 (NUBP iron-sulfur cluster assembly factor 2, cytosolic)
- XYLB (xylulokinase)
- ZMIZ1 (zinc finger MIZ-type containing 1)
- ZNF132 (zinc finger protein 132)

Gene list: CPC013 PC3 24H-geldanamycin-10.0
